# Jo-1 Inclusion Body Myositis GSE102138 2

Organism: Homo sapiens
Source: Enrichr library RNAseq Automatic GEO Signatures Human
Set type: genes differentially expressed between conditions of a GEO RNA-seq study

Up-regulated or higher (250):
P3H1 ANXA4 ARHGAP36 NOPCHAP1 ANXA2 CNTNAP2 PTPRQ VGLL3 C1S PGRMC1 IL10RB KCNC4 PTGFR PPM1M BAX STAT6 KIF13B ERVW-1 ADAMTS2 ZC3H11D MYO18A S100A16 PRMT2 CLEC2B CRMP1
SRGAP1 CYB561D1 TP53 DBNL CYBC1 SMARCC1 MCOLN3 STX2 APAF1 TTC7A ATP8B2 NSUN5P1 AC027612.6 PHLDB2 MYO5A CHSY1 ANKRD36 CDON ARL17A STX4 BCAT1 EMILIN2 TNFRSF12A CACNA1A EZR
SDK1 RIMKLB DBN1 SPTLC3 ECM1 CLMP UBXN11 TEP1 KLHL18 RRBP1 ANPEP IL1R1 ARMCX1 STMN3 TRAF3 AMPD2 NBPF14 KIF2A DDX5 SIRPA RAB34 SCRN1 RPGRIP1L S100A4 VASN
CEP164 FAM13B PPP2R2B SPTAN1 NBPF10 PLCE1 ANKRD36C ADAM32 KIAA1671 YPEL1 TRIO CHL1 LOX SLC38A10 PANX1 RP11-124L9.2 TP53I3 AC240274.1 ITGB3 VSIG4 HTR7 EEF1A1 NADSYN1 SLC9D1 C1R
METRNL ODF2 PLAU SNX7 TPBG ELN NBPF8 PEG3 SH3PXD2B BIRC3 AGTRAP PANK2 S100A13 ROBO2 LITAF PLEKHA2 DOCK5 TMEM165 MYOF TSPAN15 CTSK GPSM2 ATXN3 TSHZ2 NT5E
SSX2IP B4GALNT2 UBE2Q2 MSC CHRND RP11-497H16.7 GALNT10 TENM4 PLEKHO1 SLC39A10 ZNF217 NBPF9 OLFML3 S100A6 ASPN PLEKHO2 MRC1 KIRREL1 EFCAB7 MYL5 UBASH3B TNFAIP3 RNF24 SH3BP5 CAVIN3
CRABP2 PTPN21 MAN1C1 CORO1C LUZP1 FUS AHNAK2 NBPF20 AP000769.1 DNM1 TTLL3 FAS EPB41L3 PRKCD CAPZA1 PABPC1 ZFP36L2 JAM3 HLA-L COL14A1 PLA2G2A ANKRD1 WDFY2 CCN5 RP11-848G14.5
ARMCX6 POLE F13A1 TBC1D16 GPR176 C14orf132 LRRK1 ARMCX2 ZNF8 DCLK1 CCSAP CD109 RAB15 RASEF NAB1 CDC14B HABP4 OLFML2A CHRD ADAMTS6 PRUNE2 LIMA1 ERBB3 MMP14 ASTN2
COL16A1 TMEM45A RENBP AFAP1 TMSB10 KIAA0513 TPM4 MTCL2 SERPINH1 IFFO1 ARHGAP22 FKBP10 CCN1 BMS1P1 INTU HMBOX1 SLC16A2 TNFRSF19 CD248 HSPA6 MAP7 PCDHGC3 SERPINB8 FAM107B PTGFRN
ADGB GLI3 ADAMTS1 CH17-472G23.2 FYN TREX1 NAV3 VAT1 PLTP EP400P1 COL5A1 DUOX1 PRXL2C NFATC4 COL3A1 CKAP4 NAIP LGALS3BP MMP2 SFT2D2 COL1A1 HTRA1 RUBCN IYD DDAH2

Down-regulated or lower (250):
RGS5, VWA8, NDUFA12, MCRIP2, SDHD, COX6B1, DLD, DIS3L, SIRT5, HLTF, ALDH2, ZNF672, CFAP46, MT-ATP6, COQ8A, IL17D, COX5A, MRPL4, GPAM, MT-ND6, CYC1, VARS2, BDH1, ENDOG, SLC22A5,
RILP, NRG4, GTPBP8, TLE1, KCNN2, NDUFA9, SLC48A1, ATP5MC3, OXSM, LDB1, NFYC, ATP5PF, SUCLG1, CIAO2A, PPIF, PDHX, NKAIN2, FAM50B, MRPS33, SLC19A2, IRS2, MYBBP1A, SIRT3, MRPL37, BSG,
SLC47A1, MPC1, TSFM, WDR37, COX8A, MRPL34, NDUFAB1, ATP5MG, HADHB, NEK10, LDAF1, MT-CYB, MPC2, FABP3, MASP1, NDUFS2, MTATP6P1, HOOK2, RP11-178C3.1, GOT1, KLF15, GPT, MT-ND4, COX10, RBL1,
CCDC85A, COX7C, MPP7, ECH1, TSPYL5, FLYWCH2, SUCLA2, CH507-9B2.3, CLIP4, PATJ, SPSB1, ACO2, MRPL41, DMAC2, NNT, SLC41A1, HSF1, PEX6, MTRNR2L11, KCND3, IMMT, CISD1, RWDD1, FAM162A, SLC25A33,
MYH7B, RIMS1, NDUFA6, KLHL23, BCL6, ESRRA, NDUFB10, FBXO21, MT1X, ADGRF5, COX7A2, TNNI3, GOT2, LGR5, LDHD, NDUFS8, CEBPZOS, MLXIPL, TSLIG2, ATP5MC1, APOOL, MFN2, MDH1, AGPAT3, SEMA3G,
NMNAT3, NDUFB4, GPT2, HPN, PLEKHF1, COX7B, MTRNR2L1, BCL7A, PTGDR2, PRDX2, TAFAZZIN, ATP5MJ, NDUFA8, TMEM143, DECR1, SDHB, MTRNR2L4, SLC25A11, RAB5B, UQCRH, RSPO3, ATP5F1C, NDUFS7, NDUFA10, MIMS1,
FMC1, NDUFS1, ABHD18, SCN4B, AKAP19, DLAT, MYL3, APOO, MT-CO2, SLC38A3, ECSIT, MYLK3, COQ3, SYN2, FAM107A, LPL, TACO1, MTMR10, CS, TIMP4, CKMT2, MRPS30, UQCRC1, MRPS18B, NECAB3,
MT-ATP8, HYAL1, PAQR9, COX6A2, ATP5F1B, ARHGAP44, UQCRFS1, HCCS, CYP4B1, NDUFS3, ECHDC3, MCCC1, PTPRB, G3BP2, MRPL47, MTRNR2L8, MT-CO1, MT-ND1, COXFA4L2, LRRC14B, CA2, ISCA1, KAT7, GSDMC, TMEM120A,
FLT1, SPAG7, TSPAN7, PERM1, SIRT2, MDH2, PDK2, KGD4, CYCS, PTER, MTRNR2L10, MTX2, EPAS1, ATPAF1, ACOT2, KAT8, ETFDH, MRPS7, GHITM, BCAP31P1, MT-ND4L, ATP5PO, TCP11L2, PYURF, MAD2L1BP,
CPTP, PAQR4, MT-CO3, CA4, OXNAD1, ACADS, MRPS2, PANK1, TARS3, UQCR10, FRMD3, PDLIM2, NIPSNAP3B, TMEM108, WDR62, ARHGEF37, PPARGC1A, LRRC7, TECRL, RP11-162P23.2, NDUFAF4, HIGD2A, PPARA, CPT1B, FITM1

Study: GSE102138
